# AC-73-DW50_0.1uM

Organism: Homo sapiens
Source: Harmonizome dataset NIBR DRUG-seq U2OS MoA Box Gene Expression Profiles
Set type: drug perturbation
Association: gene-drug perturbation associations by differential expression of gene following drug perturbation
Measurement: gene expression by RNA-seq

Dose=0.1uM, Fexofenadine, Histamine H1 Receptor Antagonists targeting HRH1 (Novartis, 3348)

Increased expression (20):
THOC6, APRT, MYL2, RBPJL, CCT7, DMKN, RPS16, CISD1, UBE2V1, PGP, VPS28, PDXK, NDUFA11, MARCKSL1, ZNF90, NOL12, COX5B, PNPLA6, FKBP1A, TRMT112

Decreased expression (2):
- ORAI1 (ORAI calcium release-activated calcium modulator 1)
- NUDT16L1 (nudix hydrolase 16 like 1)

Link: https://pubchem.ncbi.nlm.nih.gov/compound/3348
